Organism: Mus musculus
Source: Enrichr library TF Perturbations Followed by Expression
Set type: genes differentially expressed after knockdown, knockout, mutation or overexpression of the named gene
Resource: http://www.ncbi.nlm.nih.gov/geo/

Up-regulated or higher (211):
Acbd5, Actr6, Adgrg7, ADH1A, ADSS, Aim2, Alg11, Mak, Ap1s2, Ap5m1, Apod, Arap2, Arhgap15, Arhgef12, Arhgef26, Arid5a, Astl, Atl1, Atp6ap1l, Bbs12, Birc3, Bmi1, C1d, Casp4, Catsperb,
Ccdc125, Ccl7, Ccl8, Ccnc, Ccr2, Ccr5, Ccrl2, Cd300e, Cd34, Cd4, Cd46, Cd55, Cd5l, Cd69, Cd79b, Cd83, Cd86, Cdkl4, Cenpk, Cenpq, Cfb, Chac2, Chic1, Chordc1, Clec1b,
CMAHP, Coq3, Cp, Crabp2, Crebrf, Csn1s1, Csnk2a2ip, Ctnnd2, Cxcl11, Cxcl2, Cxcr3, Cysltr2, Dcbld2, Ddias, Ddx60, Dleu2, Eef1akmt2, Epm2a, Extl2, F9, Fam72a, Fbxl4, Fdxacb1, Fgl2, Fhl5,
Fktn, Fpr1, Gbp4, Gbp7, Gem, Gemin6, Gen1, Glrx3, Gnpnat1, Gpat3, Gpr141, Gpr85, Gramd2b, Grk4, Gtf3c2, Gtf3c3, H2bc8, Hao1, Hesx1, Ifi209, Ifi44, Ifit2, Ift74, Igf2bp2, Il10,
Il15, Il1b, Il1r1, Isg20, Isg20l2, Kcnj14, Klhl28, Klrk1, Dld, Lrrd1, Lsp1, Lyzl6, Malat1, Mep1a, Hgf, Mettl18, Mir128-1, Mir148b, Mir16-1, Mir221, Mir29a, Mir331, Mir99a, Mmp13, Mmp27,
Mob4, Mptx1, Mrpl32, Mrpl42, Ms4a4a, Msantd4, Mtrf1l, Mx1, Naa30, Naaladl2, Nabp1, Nes, Neto2, Nfyb, Nox1, Nr1i3, Nr2f6, Nt5c3, Nuf2, Oasl2, Olr1, Omd, Orc4, Pacrg, Papolg,
Pcbd1, Pde3b, Pde7b, Plbd1, Pnp, Ppbp, Prss50, Ptgr2, Ptgs2, Rab28, Rad9b, Rgs1, Rnd3, Rnf138, Rnf141, Rpap2, Rpp40, Rsad2, Rsrc1, Scimp, Senp8, Septin6, Serpinb12, Spic, Serpinb9,
Sgtb, Slc13a3, Slc15a2, Slc25a2, Slc9a7, Smurf2, Snora19, Snord58b, Snrpf, Sp140, Spc25, Spin4, Spry3, Stk39, Taf7, Tax1bp1, Tma16, Tmem69, Tnfsf10, Tnfsf8, Top1, Treml2, Trip4, Tspan7, Tyw5,
Ube2w, Ublcp1, Ubxn2b, Usp37, Utp18, Vipr2, Vnn3, Vpreb1a, Vsig4, Zdhhc15, Zdhhc2

Down-regulated or lower (171):
Cyp11a1, Serinc2, Fn1, Sts, Mir375, Cldn5, Sema6d, Adamts5, Hjv, Tgm1, Mapk4, Rhoj, Fndc5, Efnb3, Pcolce, Spmip10, Tmem91, Plet1, Rbpms, Lingo4, Arhgap40, Lrrn2, Pde2a, Coxfa4l2, Six5,
Adgre5, Upp1, Cldn17, Garin4, Sema4b, Ttc9, Dhcr24, Mir497, Hmga1, Snord82, Tmem107, Steap3, Parvb, Tmprss13, Prps1l1, Arhgef18, Acta2, Ptdss2, Msi1, Col18a1, Aig1, Sparc, Reep6, Snord53, Snord35b,
Cln6, Rnase13, Plppr1, Dvl2, Scn10a, Pou2af1, Gja1, Syndig1l, Lurap1, Mal2, Ptgfrn, Fate1, Ptgs1, Mmp14, Zbtb8b, Igkc, Hoxa4, Ifna13, Bfsp1, Fkbp9, Drc1, Shank1, Vax1, Snord73b, Nmb,
Mir409, Cimap1d, Cpa1, SCD5, Tmem198, Gps2, Tmem212, Sdc2, Gdf3, Pabpn1l, Grik5, Pianp, Mmrn2, Mir370, Snord33, Ky, Tesc, Col23a1, Snord32a, Pp2d1, Adcyap1, Ndst1, Mir26b, Dkk3, Them6,
Bag3, Bend3, Crygb, Slc38a4, Dlx2, PCDHB18P, Tmeff2, Foxl2, Tuft1, Slc24a5, Lgsn, Pdgfra, Col28a1, Lox, Shisa9, Neo1, Snrpc, Klc2, Cdhr1, Kcng2, Tm4sf1, Snord34, Snord118, Tssk3, Ttyh2,
Lce3b, Ctsk, Snora41, Snord49b, Pcdh20, Cluh, Ms4a10, Il20ra, Kcnq4, Slc9a5, Fam222a, Uncx, Gpr150, Crtac1, Tmod1, Cpne8, Rnf212, Fam43b, Pcbp3, Creld1, Sp9, Pam16, Igfbp7, Fam78b, Galnt13,
Trim63, Snord35a, Kmt5c, Nop16, Mmp9, Cspg4, Itgax, Snord68, Sdc1, Dtx1, Ydjc, Hspb7, Ltb, Cbln4, Col8a1, Map2k6, Phgdh, Egfl7, Vopp1, Gstp1, Fads2

Gene list: STAT1 DEFICIENT MOUSE GSE48970 CREEDSID GENE 1521
Study: GSE48970
